Organism: Homo sapiens
Source: ChEA3 benchmark signatures
Content: genes that go up after a single transcription factor is knocked out, knocked down or overexpressed (GEO study)

Genes (290):
CYP1B1, PSME1, CXCL16, CHCHD2, HSPA1B, H2BC5, SPINT2, TCEAL4, S100A14, IER2, IFI30, SDCBP, IFITM3, ZG16B, TMED10, CIB1, RPS13, H2BC21, CD24, DTX3L, CERS2, PSAP, LGALS3, ATP6V0E1, RNF11,
LCN2, KTN1, CLNS1A, SOX4, PLEKHB2, TOB1, ATP9A, MYL12A, ATP5F1E, PRR13, TMSB4X, SERINC5, TANC2, MDK, AQP3, DPM1, NMD3, ID1, PLSCR1, PIK3R1, ELF1, RPL13AP6, KRT19, DYNLT1, TSC22D2,
IFITM2, H2BC4, RPS25, OAZ1, XAF1, HLA-E, CCND1, ZNFX1, IRS1, SPPL2A, HNRNPA3, IRF9, JUNB, HLA-B, TUBA1A, GRN, SCD, TIMP1, ANXA2, GSKIP, B2M, CDK2AP1, ARPP19, PPIC, HLA-J,
ATP6V0D1, ABRACL, UCP2, SHISA5, P4HB, PIAS3, ATP6AP1, WSB2, BASP1, BST2, LYPLA1, TNFRSF12A, GLB1, CD81, NMI, GPR160, CD63, CCNG1, PEDS1-UBE2V1, KRT8, PNRC1, UBC, IFI27, STAU1, NFKBIZ,
S100A16, NORAD, CMPK2, HSPA1A, DSP, APP, TMED9, ALDOA, MUC1, S100A11, TMC4, MFSD1, MIR1244-3, HMGN1, PHACTR2, ATP6V1G1, CCNG2, UBA52, UBE2L6, NR2F2, RTN4, RPL18AP3, DDIT4, RHOC, FTH1P5,
TMBIM6, EPAS1, HSPB1, PFN1, H2AC6, PSMA4, PPDPF, WFDC21P, SCCPDH, ZNF217, AMIGO2, RASD1, PCBP1, DSTN, PSMB8, IGFBP2, ZFAS1, CYB561, RNASEK, RPS29, XBP1, PFDN4, RPS19, MDH2, SARAF,
GPRC5A, RPL27, S100A9, CTBP2, HLA-A, MBOAT1, RAB1A, SAT1, SELENOF, PAPSS2, TP53INP1, IRF2BPL, OAS3, HLA-F, MYO1B, BPIFA1, MORF4L1, SYT1, AGR2, USP11, RPS20, PSME2, NRIP1, MGAT4B, PLPP1,
PEDS1, IFIT3, TAP1, DHCR24, S100P, TMBIM4, HLA-G, KLHDC2, REEP5, SYNGR3, C3, SCUBE2, IFITM1, PI4KAP1, RPS27, RPS11, CDK5RAP3, MYOF, PAIP2, TMEM123, EPCAM, LDOC1, LGALS3BP, RPL19, EMC2,
DAZAP2, PARP12, EGR1, PMEPA1, TSPAN13, STAT1, IFI6, CFB, NCKAP1, CEACAM6, RAP1B, MORF4, RDX, NPC2, MALL, DEFB4A, SRP14, PTP4A2, NSA2, RPS14P3, IFIT1, MX1, CSDE1, LAPTM4B, SH3BGRL,
VAMP8, H3P6, SEMA3C, RAC1, PPA1, ISG15, PPP3CA, SERPINA3, CD164, SP110, BPIFB1, PDLIM1, MIR22HG, MT-ND3, SUMF1, CDKN1A, TAX1BP3, RAB25, DHRS3, GPD1L, H2AC19, DCAF6, HLA-DRB5, ITM2B, H2BC12,
BIK, AP2M1, OAS1, CEBPB, UBB, GABARAP, RPL26, MAL2, HLA-DRB1, MYD88, ST3GAL5, CEACAM5, MARCKSL1, H2BC12L, RPN2, CAPNS1, G6PD, ARF4, MT-ND2, ZDHHC7, RPL36AL, SLC6A14, ATP6V0C, ARPC2, ACTB,
HLA-C, PSMB10, FTL, RPL28, TMSB10, CSTB, MGST1, S100A10, MARCKS, LASP1, LAPTM4A, ATP6V1D, NDUFA13, DDX5, SLC12A2

Experiment: RARA KD HUMAN GSE26298 CREEDSID GENE 69 UP
